# CPC006 A549 6H-phorbol-12-myristate-13-acetate (pma)-10.0

Organism: Homo sapiens
Source: Enrichr library LINCS L1000 Chem Pert
Set type: genes differentially expressed after treatment with a drug or compound
Resource: https://clue.io/

Up-regulated or higher (274):
ATP1B1, ATP11A, BAZ2B, BAHCC1, CNPY2, XK, BUB1, ADM, KNL1, IL4R, IL17RC, PPFIBP1, GLUL, DPM2, DDX4, EIF4E, ATXN2L, ARHGAP19, CDK5RAP3, C5, ZNF287, OR2B2, B4GALT4, ENTPD4, GNL3LP1,
BICD2, RUSF1, ARHGEF15, EN1, DHRS7, HTR5A, EIF3M, ARID1A, CARD8, BCLAF1, CNMD, CCDC6, CCR9, B9D2, CDC25B, CACNG4, ACOX3, PRKAG2, RAP1GAP, AMACR, ACTG1, DICER1, CLEC4A, SOX11, BHLHE40,
DDX28, GBX2, FZD3, SPAG7, LAP3, RREB1, AQP1, ALDH1A3, TALDO1, EHMT1, ARID5B, NR0B2, CPD, ARHGAP22, EPHA3, C2CD5, HDAC6, ARHGAP33, FAIM, CNPPD1, XBP1, KIF2C, ENDOU, PPIA, ATP2C1,
PKLR, DBH, HERPUD1, HCRT, NPEPL1, NRF1, CAPRIN1, MNAT1, HNF4A, VWA7, AKR1B1, SH3BP5, CLEC10A, FFAR2, ABCA4, CLCNKB, EMC7, FOXI1, KIAA0753, GPR107, HAS1, PTK2B, PMM2, MARS1, AGO2,
CLN8, PDE4DIP, CA4, TATDN2, HLA-C, CTBP1, BCL10, NOP14-AS1, CCND1, TP53, ETHE1, ALDOB, PPIL2, ADARB1, TBC1D1, NR3C1, CFH, LAMB4, NRXN2, HEMK1, GINS4, AK2, KIF18B, ADH5, INF2,
CHRNA9, GABRB3, CACNA1G, TG, RPA1, EOLA1, EPB41L3, NTRK2, HNRNPAB, CRELD2, CEP76, MAGED2, GATA1, ARHGAP35, CEP72, EIF1AX, CCL25, CCNG2, ZWINT, CAPN10, NEU2, FOSL1, BRS3, ATXN10, EIF3B,
CERS4, VAV3, DPP3, ASIC2, TFEB, ASRGL1, GULP1, CLDND1, REEP5, PHKB, GPATCH1, PRX, HNF4G, HCFC2, PRDM5, WNT7A, GTF2H3, ITGA2B, GTF2H2B, PKP3, LIMK1, ESR1, SGF29, DDIT4, PHKA1,
AKR1C1, IRS4, CAV2, JUN, ATG10, CENPI, CST8, ABI2, PPARG, GUCY1B1, DST, CA14, PTPN22, BDH2, HSD17B11, ST8SIA3, CLDN7, LILRB3, COL1A1, ANKMY1, CYP3A43, CYP3A7, CHRNG, PAX4, ZC3H7B,
HLF, ELAVL1, ATP2B1, BCR, CETN1, CHMP1B, NUDT9, DYRK2, TCF12, FAM149B1, EMG1, REEP4, SYK, CLEC4M, CDC20, ATP5F1D, FOXF1, ARHGEF3, ZXDB, BCKDK, AP1M2, CYBB, RUVBL1, BIRC2, ADD3,
ABR, AQP7, HNRNPA3, CAV1, COL4A3, DLEC1, TAF4, ANKRD17, CACNG5, NUDT7, TANC2, TNPO2, NOS3, CDH3, WSB2, SIRT3, FBXL12, PLCE1, ITGA7, KANSL2, CHD1L, EHD1, CCDC106, MLN, JPT2,
DBI, GUCY1B2, PPP1R14B, NABP1, TLCD3A, CAPG, ATP1A1, RBM6, CALU, HEXB, BAZ2A, ADCYAP1, NALF1, CARMIL1, ESM1, DNMT3L, ADRB3, MVB12B, AKR1C2, CDC42EP4, MCM3, NPC1, TNK2, FERRY3

Down-regulated or lower (93):
- RPAP1 (RNA polymerase II associated protein 1)
- DPP6 (dipeptidyl peptidase like 6)
- ATP8B2 (ATPase phospholipid transporting 8B2)
- RBFOX1 (RNA binding fox-1 homolog 1)
- CNNM3 (cyclin and CBS domain divalent metal cation transport mediator 3)
- RBCK1 (RANBP2-type and C3HC4-type zinc finger containing 1)
- OGDH (oxoglutarate dehydrogenase)
- MAPK13 (mitogen-activated protein kinase 13)
- FGFR2 (fibroblast growth factor receptor 2)
- INPP1 (inositol polyphosphate-1-phosphatase)
- CRISP3 (cysteine rich secretory protein 3)
- ADAM5 (ADAM metallopeptidase domain 5 (pseudogene))
- TSKU (tsukushi, small leucine rich proteoglycan)
- HROB (homologous recombination factor with OB-fold)
- AGGF1 (angiogenic factor with G-patch and FHA domains 1)
- DGCR6L (DiGeorge syndrome critical region gene 6 like)
- CRK (CRK proto-oncogene, adaptor protein)
- RPL39L (ribosomal protein L39 like)
- CD86 (CD86 molecule)
- C6orf62 (chromosome 6 open reading frame 62)
- FLAD1 (flavin adenine dinucleotide synthetase 1)
- ALAD (aminolevulinate dehydratase)
- ADCK2 (aarF domain containing kinase 2)
- PIP4K2B (phosphatidylinositol-5-phosphate 4-kinase type 2 beta)
- B3GALT1 (beta-1,3-galactosyltransferase 1)
- CPNE6 (copine 6)
- AMT (aminomethyltransferase)
- LAMA3 (laminin subunit alpha 3)
- MPP3 (MAGUK p55 scaffold protein 3)
- CYP1A1 (cytochrome P450 family 1 subfamily A member 1)
- DEGS1 (delta 4-desaturase, sphingolipid 1)
- ALG6 (ALG6 alpha-1,3-glucosyltransferase)
- BCL6 (BCL6 transcription repressor)
- STAT5B (signal transducer and activator of transcription 5B)
- ABCA1 (ATP binding cassette subfamily A member 1)
- KRT31 (keratin 31)
- CDK16 (cyclin dependent kinase 16)
- CHRNA4 (cholinergic receptor nicotinic alpha 4 subunit)
- MAP4K4 (mitogen-activated protein kinase kinase kinase kinase 4)
- HADHA (hydroxyacyl-CoA dehydrogenase trifunctional multienzyme complex subunit alpha)
- ADRA1A (adrenoceptor alpha 1A)
- BCLAF1 (BCL2 associated transcription factor 1)
- ACOT7 (acyl-CoA thioesterase 7)
- CA12 (carbonic anhydrase 12)
- RXYLT1 (ribitol xylosyltransferase 1)
- GABRQ (gamma-aminobutyric acid type A receptor subunit theta)
- IDH3A (isocitrate dehydrogenase (NAD(+)) 3 catalytic subunit alpha)
- P2RY14 (purinergic receptor P2Y14)
- DDO (D-aspartate oxidase)
- GNAS (GNAS complex locus)
- DSG2 (desmoglein 2)
- HAUS7 (HAUS augmin like complex subunit 7)
- CLDN11 (claudin 11)
- CHST3 (carbohydrate sulfotransferase 3)
- DR1 (down-regulator of transcription 1)
- FASTKD1 (FASTK mitochondrial RNA regulator 1)
- P2RY2 (purinergic receptor P2Y2)
- RASA1 (RAS p21 protein activator 1)
- NRAS (NRAS proto-oncogene, GTPase)
- ARHGAP28 (Rho GTPase activating protein 28)
- ITCH (itchy E3 ubiquitin protein ligase)
- BLOC1S1 (biogenesis of lysosomal organelles complex 1 subunit 1)
- IKBKE (inhibitor of nuclear factor kappa B kinase subunit epsilon)
- CPNE3 (copine 3)
- FGA (fibrinogen alpha chain)
- CD68 (CD68 molecule)
- CDH2 (cadherin 2)
- EED (embryonic ectoderm development)
- NAXD (NAD(P)HX dehydratase)
- IFT122 (intraflagellar transport 122)
- ATP6V1D (ATPase H+ transporting V1 subunit D)
- IL1R1 (interleukin 1 receptor type 1)
- ATXN1 (ataxin 1)
- KRT18 (keratin 18)
- IDH3G (isocitrate dehydrogenase (NAD(+)) 3 non-catalytic subunit gamma)
- ALOX5 (arachidonate 5-lipoxygenase)
- DHRS7B (dehydrogenase/reductase 7B)
- GUSBP11 (GUSB pseudogene 11)
- OPLAH (5-oxoprolinase, ATP-hydrolysing)
- AMZ2 (archaelysin family metallopeptidase 2)
- NR1H2 (nuclear receptor subfamily 1 group H member 2)
- EFHD1 (EF-hand domain family member D1)
- IFT74 (intraflagellar transport 74)
- IGHM (immunoglobulin heavy constant mu)
- COPB2 (coat protein complex I subunit beta 2)
- RPN1 (ribophorin I)
- CPOX (coproporphyrinogen oxidase)
- BATF (basic leucine zipper ATF-like transcription factor)
- GTF2E2 (general transcription factor IIE subunit 2)
- GNRHR (gonadotropin releasing hormone receptor)
- TSR3 (TSR3 ribosome maturation factor)
- LPGAT1 (lysophosphatidylglycerol acyltransferase 1)
- NFIB (nuclear factor I B)
